Gene list: NR2E3
Species: Homo sapiens
Database: Harmonizome dataset CM4AI KOLF21J CRISPRi Gene Perturbation Atlas
Description: nuclear receptor subfamily 2, group E, member 3. This protein is part of a large family of nuclear receptor transcription factors involved in signaling pathways. Nuclear receptors have been shown to regulate pathways involved in embryonic development, as well as in maintenance of proper cell function in adults. Members of this family are characterized by discrete domains that function in DNA and ligand binding. This gene encodes a retinal nuclear receptor that is a ligand-dependent transcription factor. Defects in this gene are a cause of enhanced S cone syndrome. Alternatively spliced transcript variants encoding different isoforms have been identified. [provided by RefSeq, Jul 2008] (NCBI Entrez Gene Database, 10002)
Set type: gene perturbation
Association: gene-gene perturbation associations by differential expression of gene A following perturbation of gene B
Measurement: gene expression by RNA-seq

Increased expression (202):
CXCL16, RBM24, C1orf146, LRG1, PCDHB13, FOLR1, LBHD2, PARVG, KCNA5, SIX6, OR2A5, SLC22A9, BHLHA15, SPDYE6, GSTT2, ASGR2, SCN10A, TMEM191B, FCGR1A, CD14, NDST4, COLEC10, UCN, AGTR1, OR52H1,
BMP5, HLX, XPNPEP2, PRB1, TCHH, DDN, PRR29, ATOH8, BHMT2, PTK6, TFF2, NPIPA7, TMEM121, LGI1, PARP10, ACTL7A, CACNG1, GPR21, ADH1C, FAM90A1, PAX2, CDKN2B, CYP4A22, LIPC, TLE7,
SELE, AVPR1A, TUBGCP4, SPRR2E, SLC2A5, FOXC1, DOK2, CLXN, CFAP157, SPATA31H1, ZC3H11C, SMIM32, H4C12, MYMK, POU2AF2, CFAP107, GARIN1A, OR52E5, SELL, SH3TC1, SLC45A2, ANXA13, WNT11, TRIM60, TSPO2,
TMEM95, CD300LG, SPDYC, CDSN, SOAT2, LRRC70, TAS1R1, TARM1, PGA4, CAPN8, SAA1, CDKN2A, CATSPERH, PMCH, CFB, TBXA2R, FIBIN, RANBP3L, TRIM55, IL36R, DUOX2, GLOD5, HSPA1L, BTNL8, UBQLNL,
CST1, CSTA, TMEM132D, MBOAT4, DYTN, DES, CYBB, BAHCC1, FOXE3, KIAA1210, MZB1, GJC2, ADAM18, GJB6, HPGDS, ADCY4, FAIM2, LMAN1L, LGALS14, CYP2D6, GSTA2, PLA2G12B, HTR1B, PIP, ITGB3,
C8B, KLK7, CALML6, HEMGN, MNX1, NPR3, ANXA8, LST1, MMEL1, MAGEA9B, TUBAL3, CD34, SSX1, GLT6D1, NLRP6, ASCL1, IL17B, SMCO1, ERP27, NUTM2F, MS4A6A, NLRP3, ARMC12, PRSS53, GK5,
TBCC, PEX11A, CLEC2D, RTN4IP1, SOD3, GTPBP4, ZSWIM5, DELE1, HSPA13, MNT, TIMP3, NKAIN3, HBEGF, MFSD12, ZDHHC14, STOX1, THSD1, KIAA1549L, ANO9, SLCO1A2, MECP2, GOLGA6L4, GAB1, NPIPA8, SLC71A2,
TMOD3, CERS1, ETV2, CISH, TERB1, IL1R1, ARHGAP20, GFRA3, ULK4, FLI1, IVD, ABO, CBS, GPSM1, KLK10, CCDC148, MTIF2, RPRD1A, DVL2, MAGEL2, ADCY6, GADD45B, RBP2, NRG3, H2AC13,
ELK1, USP38

Decreased expression (91):
APOH RRH MUC6 PCDHA4 SLC2A9 REV1 SLC22A25 ALLC MSANTD1 AHSG SOX30 PCDHA9 GNAT2 REN SLC23A3 CFAP100 ADH1A TEPSIN HNF1B GJA9 MIA C1orf162 PAX5 COX6A2 PLET1
PSKH2 CXorf58 LMX1B SLC7A9 NUPR1 MSMP CALR3 SPDYE16 SLC17A7 CSAG3 CST6 MPZ NBPF3 GSKIP RIMS4 LRFN3 RAB39A CNGA1 C1orf35 UBR2 RUSC1 NAP1L2 GATC KCTD8 PEX16
BORCS7 S100PBP ABHD11 ZKSCAN5 SPDYE1 OR2F1 RIPK4 ATP5MGL ACP3 DHRS11 ARMH4 INPP5J MPHOSPH10 ADO DIO2 PDZD2 STX1B NR1H3 FSD1 EIF3CL CCDC85B GPR78 ADGRG1 IGIP MGARP
CAPN1 NDUFA5 SIRAL2 CETN2 PCBD1 JOSD1 RNF144B NTNG1 VAV2 HAUS6 MTX2 GCNT2 PXMP2 TSC1 DPY19L4 SPINT2
